Gene set: Simultaneous Implicates Gwas Causal GSE138767 2
Species: Homo sapiens
Database: Enrichr library RNAseq Automatic GEO Signatures Human
Study: GSE138767
Set type: genes differentially expressed between conditions of a GEO RNA-seq study

Up-regulated or higher (250):
ABC13-47488600E17.1 AC004158.1 AC005281.1 AC008914.1 AC010240.2 AC010287.1 AC016712.1 AC069368.3 AC069542.1 AC073065.3 AC083899.1 AC090154.1 AC129778.2 AC130709.1 ACSBG1 ADRA1A AF111168.1 AF131215.1 AICDA AL023875.1 AL132640.1 AL354828.1 AL354828.2 ANKRD20A19P AP000580.1
AP005901.1 ARHGAP39 AS3MT ASB11 BCAR3 BHMT2 BMAL2 C3 CA5A CACNA1D CBX5P1 CCDC122 CCDC144CP CCNI2 CDC42P5 CDHR4 CDK20 CES3 CFAP263 CH17-264B6.4 CHMP1B2P CHMP4BP1 CHP2 CLEC4C COX6CP1
CRB1 CTB-159G17.3 CTD-2017C7.3 CTD-2651B20.5 CTD-3092A11.3 CTSL CTXND1 CYCSP38 CYP2B6 CYP4F3 CYP4F30P DNAJC12 DPP10 DUSP3 EEF1B2P1 EGR1 EGR2 EGR3 ELMOD1 ELOCP33 ENAH FERP1 FHAD1 FHDC1 FLJ42102
FLT1 FMO9P FOSB FRRS1L FSTL4 FUT1 GALNT6 GAS6 GCNT1 GCNT3 GLB1L3 GLUD1P2 GP2 GPAA1P2 GRIK2 GSTT4 GTF2H2B HJURP HMCN2 HMGN1P10 HNRNPMP1 HSD11B1L HSPA1B IARS2P1 IFIT3
IGHVII-20-3 IGHVII-23-1 ITGB1P1 KANK3 KB-1980E6.2 KRT18P4 KRT18P5 LCA5L LDHBP1 LGALS17A LGI4 LMNA LURAP1 MAGEB10 MAK MASP2 MAST1 MGC2752 MINAR2 MOCOS MROH8 MS4A4E MTHFSD MTND4P23 MYOM1
NANOGNB NANOGP1 NCKAP1 NEK2 NPAP1 NPFFR1 NPIPB6 NR4A1 NT5C1A NTN5 NUPR1 NUTM2D OPRD1 OR7E128P OR7E7P P4HA3 PATE2 PBOV1 PCDHA10 PCDHGA6 PCLAF PDE4C PHKA1 PHLDA1 PLA2G4C
PLG PLIN4 PLIN5 PLPPR3 PMS2P5 POLQ POLR2J2 POTEH POU2F3 POU5F1 PPP1R36 PRELID3A PRR23C RAD51 RAI14 RASAL1 RASGRF1 RASL10B RASSF9 RAX2 RBM44 RDH13 RDH5 RGMA RGS16
RNY4P13 RORB RP1-168P16.3 RP11-117N2.2 RP11-274B21.2 RP11-286N22.8 RP11-287D1.3 RP11-308D16.2 RP11-34P1.1 RP11-351O1.3 RP11-444E17.6 RP11-475E11.2 RP11-507M3.1 RP11-52B19.10 RP11-539G18.1 RP11-571F15.3 RP11-624J6.2 RP11-726G1.1 RP11-75A9.3 RP11-792A8.3 RP11-820K3.3 RP13-93L13.1 RP5-966M1.6 RPL9P30 RPSAP36
RTN2 SAG SCNN1A SERPINB10 SERPINF1 SHC4 SHISA2 SKIDA1 SLC13A3 SLC16A2 SLC17A7 SLC22A2 SLC22A20P SLC29A4 SLC6A14 SLITRK5 SLX1B SMIM31 SNAI1 SPDYE15 SPDYE16 SPDYE6 SRGAP1 ST6GAL2 SULT1A4
SUN3 TBX6 TEKT4P2 TLCD5 TLR7 TMEM163 TMEM233 TMEM44 TMPRSS9 TONSL TP53TG5 TRIM16L TRIP13 TRPV1 UGGT2 VWA5B1 WDR93 YWHAQP6 ZCWPW2 ZFP37 ZNF473 ZNF616 ZNF793 ZNF90 ZRSR2P1

Down-regulated or lower (250):
ABHD8, AC009060.2, AC011330.5, AC016708.2, AC026348.1, AC090094.1, AC096949.1, ACOX3, AD000671.6, ADGRE1, AIMP1, ANKHD1-EIF4EBP3, ANXA2R, AP3S1, APH1A, ASAH2B, ASIC1, ATXN7L3B, BAHCC1, BBS10, BOLA1, BTBD8, BUB1B, CATSPER2P1, CCDC22,
CCR2, CDADC1, CDC50A, CDKN1C, CH17-431G21.1, CHCHD1, CHRM3, CLEC1B, CLP1, CMAS, CNN3, COMMD3-BMI1, COMMD6, COMTD1, CRB2, CTC-487M23.8, CTC-575D19.1, CTD-2535L24.2, CTD-3138B18.4, CTSF, CTSO, CUTC, DCAF17, DERA, DIPK1A,
DNPH1, DSC2, EBP, EIF1AXP1, EPM2AIP1, EPSTI1, EXTL2, FABP5, FAM184B, FH, FMO3, FOXD2, GAPDHS, GCAT, GCOM1, GHITM, GLRX5, GOLGA6L10, GPAA1, GPR135, GPR160, GPR180, GPR27, GTF2H2C_2, GTF2H4,
GTF2IP4, GUCY1B1, H2BC19P, H4C2, HDAC11, HLCS, HMBS, HMGB1P5, HS2ST1, HSD17B8, HSPA13, IDSP1, ISM1, ITPA, KDELR1, KDELR2, KIAA0408, KRT18, LAGE3, LAMP2, LGALS3BP, LILRA6, LINS1, LSM6, LY75-CD302,
MAGEF1, MAMLD1, MAP1B, MAPK11, MDK, METTL15P1, MFSD2A, MIF4GD, MMADHC, MRPL1, MRPL19, MRPL41, MT-ND3, MTLN, MTND1P23, MTND2P28, MYO7A, NADK2, NDUFS4, NINL, NME1-NME2, NME3, NRM, NUDT16L1, NUDT2,
OLFM2, OSTC, OVCA2, PADI2, PAPSS2, PCBD1, PCNP, PDCD2L, PEX12, PHF7, PHPT1, PKIA, PLAGL1, PPIH, PROM1, PRPS2, PRSS12, PSMA2, PSMB1, PSMB6, PUDP, PYM1, RAB24, RAB27B, RAP1A,
RB1, RBAK-RBAKDN, RECK, RETREG3, RFLNB, RHBDD1, RHEBP2, RIMBP3, RNASE4, RNF7, RP11-1070B7.3, RP11-12J10.3, RP11-1415C14.3, RP11-167N4.4, RP11-295K3.1, RP11-2C24.9, RP11-408P14.1, RP11-43F13.1, RP11-452G18.2, RP11-458D21.5, RP11-511P7.4, RP11-577H5.5, RP11-598P20.3, RP11-673C5.1, RP11-727F15.14,
RP11-756P10.3, RP11-763B22.3, RP11-958N24.1, RP4-583P15.14, RP4-614O4.11, RPIA, RPL21P75, RPL23AP7, RPL9P8, RPS29, RPSAP18, RSAD1, S100A13, SALL2, SCP2, SERPINE1, SGPL1, SLC38A5, SLX1A, SNAI3, SNX10, SORD, SPECC1L, SPIN4, STAM2,
SULT1A3, SURF1, SYCE1L, TAF13, TEAD3, TEX264, TGM4, THAP1, THOC6, TIGIT, TMEM106C, TMIGD2, TNK1, TOMM70, TRAJ38, TRAV13-1, TRAV13-2, TRBJ1-4, TRBJ1-6, TRBV12-3, TRBV13, TRBV3-1, TRBV5-4, TRBV7-8, TRBV9,
TRIM27, TRIM74, TSEN34, TSTD1, TTC21A, TTC32, TXNDC5, TYMS, U47924.6, UBE2FP1, UROS, USP6, VPS29, XXBAC-BPG181B23.6, ZFP62, ZKSCAN4, ZMYM5, ZNF22, ZNF319, ZNF418, ZNF624, ZNF781, ZNF8-ERVK3-1, ZSCAN31, ZSWIM9
